# Definite Oligodendrocyte-Enriched Genes PMID18171944

Organism: Mus musculus
Source: Enrichr library HDSigDB Mouse 2021
Set type: gene signatures collected for Huntington's disease research
Resource: https://www.hdinhd.org/

Genes (118):
Adamts4, Anln, Arpc1b, Arsg, Aspa, B3gnt9, Bace2, Bcas1, Bfsp2, Bmf, Bmp4, Ccp110, Cdk18, Cemip2, Cerox1, Chn2, Cilk1, Cldn11, Cldn14, Cnp, Cntn1, Cpm, Cpox, Cyp27a1, Dct,
Ddc, Dock10, Ell2, Elovl1, Elovl7, Eml1, Enpp6, Erbb3, Ermn, Evi2a, Fa2h, Gal3st1, Galnt6, Gjb1, Gjc2, Gjc3, Gltp, Gpr17, Gpr37, Gpr62, Gsn, Hapln2, Hhip, Il1rap, Il23a,
Inava, Josd2, Kazn, Kcna1, Kndc1, Krtap10-30, Lgi3, Lims2, Lpar1, Mag, Mal, Map6d1, Matn1, Mbp, Misp3, Mob3b, Mobp, Mog, Myo1d, Myrf, Nfasc, Nipal4, Nkx6-2, Opalin, Otud7b,
Pdlim2, Phldb1, Pla2g4a, Plekhh1, Pllp, Plp1, Plpp2, Plxnb3, Ppp1r14a, Ppp1r16b, Prima1, Prkcq, Prr18, Prr5l, Rab7b, Rap1a, Rffl, Rhog, Rnf122, S1pr5, Secisbp2l, Sema3d, Sgk2, Slc12a2, Slc44a1,
Slc45a3, Smco3, Sox10, Srpk3, Srprb, St18, Tmeff2, Tmem125, Tmem141, Tmem163, Tmem182, Tmem267, Tmem278, Tmem63a, Tnni1, Trim59, Tspan2, Unc5b

Study: PMID:18171944
